Organism: Homo sapiens
Source: Harmonizome dataset Tahoe Therapeutics Tahoe 100M Perturbation Atlas
Set type: drug perturbation
Association: gene-drug perturbation associations by differential expression of gene following drug perturbation
Measurement: gene expression by RNA-seq

Increased expression (100):
ELL2, ERRFI1, OGA, CRIM1, NAMPT, FN1, BZW1, GPRC5A, RASSF8, PDGFA, SLC2A3, KMT2C, AGFG1, FAM13A, MYOF, PPFIBP1, GBE1, SPAG9, ESYT2, NUP58, COPA, FNDC3A, SAMD4A, ATP13A3, BTAF1,
CHD1, TBC1D8, RTN4, KMT2E, SUCO, HELZ, UBA6, GOLGA4, KDM6A, TNFAIP3, TRIO, CD109, CXCL8, CDC73, PM20D1, DDIT4, RNF145, USP9X, IGFBP3, WDR45B, MSN, PICALM, ZEB2, RBPJ, PJA2,
ANXA5, TGFBR1, IL1RAP, HILPDA, PSME4, LIMCH1, AVL9, ITPRID2, EZR, DDX3Y, MXI1, EPB41L3, ZFC3H1, BIRC6, PPP2R2A, ENTPD7, USP37, NGLY1, NBAS, NEK7, ECT2, WAC, ADAM9, CNOT2, GARS1,
NCKAP1, ZC3H11A, SERPINB2, AFDN, ZNF292, TRA2A, TENT5A, BIRC2, HIF1A, CCNL1, ERO1A, PTPN12, ATP2C1, DCBLD2, CITED2, KDM3A, CHD1L, STC2, SRGAP1, PTPRJ, TPD52, MAP3K2, FLNB, BNIP3L, CRY1

Decreased expression (100):
PDE4D, GAPDH, VIM, TMSB10, PDE10A, TPT1, PTMA, FTL, RPLP1, NALF1, COL5A2, PSD3, RPS6, RPS8, RPL31, ASPH, HSP90AA1, RPS24, RPS27A, RPL35A, RPL37A, HSP90B1, PLCB1, RPL23, RPS23,
SMYD3, RPS12, CYP1B1, RPL12, RPL19, RPS19, SPOCK1, CD55, CDH11, RPL26, HSPA5, RPL9, DPP10, TXNRD1, CDH13, MAML3, RPLP2, PRKN, RPS29, RPS3, RPL34, RPS27, PLEKHA5, RPL36A, RPS4X,
RPL37, PDE3A, ACTG1, S100A10, UBC, COL4A5, RPLP0, PITPNC1, RPL36, RPS14, IMMP2L, RPS25, RPL38, RPL7A, ENO1, RPS16, RPS13, S100A6, ZC3HAV1, SLC7A11, SLC39A8, EEF2, HLA-B, RPS17, RPL11,
RPS21, RPL5, GNAS, RPL13A, RACK1, LDHA, B2M, RPL35, LOC112694756, NUCKS1, NAP1L1, PKM, PTPRM, RPL28, ANTXR1, RPS11, ADARB2, TBXT, RAD51B, HLA-A, CADM2, RPS5, P4HB, RPL27, SRGN

Gene set: Acetazolamide_NCI-H460
Acetazolamide perturbation in NCI-H460 cell line (Tahoe Therapeutics)
